Gene list: Pyridoxine (hydrochloride)_NCI-H1792
Species: Homo sapiens
Database: Harmonizome dataset Tahoe Therapeutics Tahoe 100M Perturbation Atlas
Description: Pyridoxine (hydrochloride) perturbation in NCI-H1792 cell line (Tahoe Therapeutics)
Set type: drug perturbation
Association: gene-drug perturbation associations by differential expression of gene following drug perturbation
Measurement: gene expression by RNA-seq

Increased expression (100):
- ITGA2 (integrin subunit alpha 2)
- NHS (NHS actin remodeling regulator)
- SMAD3 (SMAD family member 3)
- EDIL3 (EGF like and discoidin domains 3)
- SYT1 (synaptotagmin 1)
- RAB27B (RAB27B, member RAS oncogene family)
- DCBLD2 (discoidin, CUB and LCCL domain containing 2)
- NRP1 (neuropilin 1)
- LRMDA (leucine rich melanocyte differentiation associated)
- GLCCI1 (glucocorticoid induced 1)
- ELL2 (elongation factor for RNA polymerase II 2)
- SIPA1L1 (signal induced proliferation associated 1 like 1)
- ZEB2 (zinc finger E-box binding homeobox 2)
- DST (dystonin)
- STK38L (serine/threonine kinase 38 like)
- GFPT2 (glutamine--fructose-6-phosphate transaminase 2)
- NTN4 (netrin 4)
- IMMP2L (inner mitochondrial membrane peptidase subunit 2)
- DPYSL3 (dihydropyrimidinase like 3)
- RAD51B (RAD51 paralog B)
- MYH9 (myosin heavy chain 9)
- PPFIBP1 (PPFIB scaffold protein 1)
- CD44 (CD44 molecule (IN blood group))
- EZR (ezrin)
- NR3C1 (nuclear receptor subfamily 3 group C member 1)
- IL1R1 (interleukin 1 receptor type 1)
- PLEC (plectin)
- KYNU (kynureninase)
- WWTR1 (WW domain containing transcription regulator 1)
- GPAT3 (glycerol-3-phosphate acyltransferase 3)
- SVIL (supervillin)
- LHFPL2 (LHFPL tetraspan subfamily member 2)
- TBC1D5 (TBC1 domain family member 5)
- WLS (Wnt ligand secretion mediator)
- KPNA4 (karyopherin subunit alpha 4)
- LAMA4 (laminin subunit alpha 4)
- MX1 (MX dynamin like GTPase 1)
- TGM2 (transglutaminase 2)
- RAPGEF2 (Rap guanine nucleotide exchange factor 2)
- SLTM (SAFB like transcription modulator)
- RUNX2 (RUNX family transcription factor 2)
- LAMC1 (laminin subunit gamma 1)
- LAMB1 (laminin subunit beta 1)
- HEG1 (heart development protein with EGF like domains 1)
- FHIT (fragile histidine triad diadenosine triphosphatase)
- IGFBP3 (insulin like growth factor binding protein 3)
- ARHGAP21 (Rho GTPase activating protein 21)
- GPCPD1 (glycerophosphocholine phosphodiesterase 1)
- SPTBN1 (spectrin beta, non-erythrocytic 1)
- ARHGAP42 (Rho GTPase activating protein 42)
- SRRM2 (serine/arginine repetitive matrix 2)
- SLC7A11 (solute carrier family 7 member 11)
- KSR1 (kinase suppressor of ras 1)
- LGALS12 (galectin 12)
- ZNF385D (zinc finger protein 385D)
- KLF7 (KLF transcription factor 7)
- SUMF1 (sulfatase modifying factor 1)
- MAML2 (mastermind like transcriptional coactivator 2)
- FLNA (filamin A)
- MIPOL1 (mirror-image polydactyly 1)
- MAP1B (microtubule associated protein 1B)
- MAP4K4 (mitogen-activated protein kinase kinase kinase kinase 4)
- ADD3 (adducin 3)
- EIF5 (eukaryotic translation initiation factor 5)
- ADAMTS14 (ADAM metallopeptidase with thrombospondin type 1 motif 14)
- ECE1 (endothelin converting enzyme 1)
- PARD3B (par-3 family cell polarity regulator beta)
- SHB (SH2 domain containing adaptor protein B)
- TXNRD1 (thioredoxin reductase 1)
- SYNJ2 (synaptojanin 2)
- IL6ST (interleukin 6 cytokine family signal transducer)
- IRAK2 (interleukin 1 receptor associated kinase 2)
- CDCP1 (CUB domain containing protein 1)
- HIPK2 (homeodomain interacting protein kinase 2)
- HIVEP2 (HIVEP zinc finger 2)
- RDH10 (retinol dehydrogenase 10)
- OAS3 (2'-5'-oligoadenylate synthetase 3)
- VEGFC (vascular endothelial growth factor C)
- ZNF804A (zinc finger protein 804A)
- EXOC6B (exocyst complex component 6B)
- MSN (moesin)
- STX1A (syntaxin 1A)
- IGSF1 (immunoglobulin superfamily member 1)
- UBE2E3 (ubiquitin conjugating enzyme E2 E3)
- STPG2 (sperm tail PG-rich repeat containing 2)
- ARHGAP26 (Rho GTPase activating protein 26)
- TGFBR2 (transforming growth factor beta receptor 2)
- SPSB1 (splA/ryanodine receptor domain and SOCS box containing 1)
- CEP250 (centrosomal protein 250)
- PSME4 (proteasome activator subunit 4)
- IFIT2 (interferon induced protein with tetratricopeptide repeats 2)
- PTPRM (protein tyrosine phosphatase receptor type M)
- POU6F2 (POU class 6 homeobox 2)
- CAPRIN2 (caprin family member 2)
- MYO10 (myosin X)
- PLXNA1 (plexin A1)
- DDX60L (DExD/H-box 60 like)
- KCTD16 (potassium channel tetramerization domain containing 16)
- WWOX (WW domain containing oxidoreductase)
- RIMS2 (regulating synaptic membrane exocytosis 2)

Decreased expression (100):
- VIM (vimentin)
- TMSB10 (thymosin beta 10)
- GAPDH (glyceraldehyde-3-phosphate dehydrogenase)
- CXCL8 (C-X-C motif chemokine ligand 8)
- HSP90B1 (heat shock protein 90 beta family member 1)
- FTL (ferritin light chain)
- PTMA (prothymosin alpha)
- STC1 (stanniocalcin 1)
- TFPI2 (tissue factor pathway inhibitor 2)
- SDK1 (sidekick cell adhesion molecule 1)
- RPLP1 (ribosomal protein lateral stalk subunit P1)
- HSPA5 (heat shock protein family A (Hsp70) member 5)
- P4HB (prolyl 4-hydroxylase subunit beta)
- RAB1A (RAB1A, member RAS oncogene family)
- AGAP1 (ArfGAP with GTPase domain, ankyrin repeat and PH domain 1)
- GOLGA4 (golgin A4)
- MT2A (metallothionein 2A)
- EIF1 (eukaryotic translation initiation factor 1)
- RPL35A (ribosomal protein L35a)
- TPT1 (tumor protein, translationally-controlled 1)
- SCD (stearoyl-CoA desaturase)
- S100A6 (S100 calcium binding protein A6)
- B2M (beta-2-microglobulin)
- USP34 (ubiquitin specific peptidase 34)
- LMAN1 (lectin, mannose binding 1)
- RPS19 (ribosomal protein S19)
- RABGEF1 (RAB guanine nucleotide exchange factor 1)
- NAP1L1 (nucleosome assembly protein 1 like 1)
- ZMYND8 (zinc finger MYND-type containing 8)
- WSB1 (WD repeat and SOCS box containing 1)
- RBMS3 (RNA binding motif single stranded interacting protein 3)
- CDH13 (cadherin 13)
- NDRG1 (N-myc downstream regulated 1)
- RPS8 (ribosomal protein S8)
- RPL34 (ribosomal protein L34)
- LRRFIP1 (LRR binding FLII interacting protein 1)
- ENO1 (enolase 1)
- RPS21 (ribosomal protein S21)
- ERO1A (endoplasmic reticulum oxidoreductase 1 alpha)
- MARCKS (myristoylated alanine rich protein kinase C substrate)
- LDHA (lactate dehydrogenase A)
- RPS6 (ribosomal protein S6)
- RPS24 (ribosomal protein S24)
- BTG1 (BTG anti-proliferation factor 1)
- NAMPT (nicotinamide phosphoribosyltransferase)
- APBB2 (amyloid beta precursor protein binding family B member 2)
- PTGS2 (prostaglandin-endoperoxide synthase 2)
- RPL31 (ribosomal protein L31)
- PTPN12 (protein tyrosine phosphatase non-receptor type 12)
- RICTOR (RPTOR independent companion of MTOR complex 2)
- RPL37A (ribosomal protein L37a)
- MTSS1 (MTSS I-BAR domain containing 1)
- SEC31A (SEC31 homolog A, COPII component)
- HMGA1 (high mobility group AT-hook 1)
- MEF2A (myocyte enhancer factor 2A)
- FAM20C (FAM20C golgi associated secretory pathway kinase)
- IER3 (immediate early response 3)
- RBPJ (recombination signal binding protein for immunoglobulin kappa J region)
- GFPT1 (glutamine--fructose-6-phosphate transaminase 1)
- TM4SF1 (transmembrane 4 L six family member 1)
- RPL23 (ribosomal protein L23)
- TIMP1 (TIMP metallopeptidase inhibitor 1)
- RPLP2 (ribosomal protein lateral stalk subunit P2)
- RPS13 (ribosomal protein S13)
- RPS29 (ribosomal protein S29)
- RPLP0 (ribosomal protein lateral stalk subunit P0)
- SERPINE2 (serpin family E member 2)
- DLG1 (discs large MAGUK scaffold protein 1)
- TMEM165 (transmembrane protein 165)
- ZFP36L1 (ZFP36 like 1 zinc finger CCCH-type)
- GNAS (GNAS complex locus)
- NUMB (NUMB endocytic adaptor protein)
- RPL32 (ribosomal protein L32)
- AKAP13 (A-kinase anchoring protein 13)
- CYP1B1 (cytochrome P450 family 1 subfamily B member 1)
- TAS2R14 (taste 2 receptor member 14)
- RIOK3 (RIO kinase 3)
- PNRC1 (proline rich nuclear receptor coactivator 1)
- PABPC1 (poly(A) binding protein cytoplasmic 1)
- PRRC2C (proline rich coiled-coil 2C)
- PGK1 (phosphoglycerate kinase 1)
- TMEM263 (transmembrane protein 263)
- HLA-B (major histocompatibility complex, class I, B)
- AKAP12 (A-kinase anchoring protein 12)
- PCBP2 (poly(rC) binding protein 2)
- KDM2A (lysine demethylase 2A)
- RBM39 (RNA binding motif protein 39)
- CALU (calumenin)
- IQGAP1 (IQ motif containing GTPase activating protein 1)
- RPS25 (ribosomal protein S25)
- TTC3 (tetratricopeptide repeat domain 3)
- S100A10 (S100 calcium binding protein A10)
- RPL11 (ribosomal protein L11)
- RPS11 (ribosomal protein S11)
- HM13 (histocompatibility minor 13)
- HDLBP (high density lipoprotein binding protein)
- CAMK1D (calcium/calmodulin dependent protein kinase ID)
- POTEF (POTE ankyrin domain family member F)
- GNB1 (G protein subunit beta 1)
- RPL37 (ribosomal protein L37)
